Organism: Homo sapiens
Source: Enrichr library LINCS L1000 Chem Pert
Set type: genes differentially expressed after treatment with a drug or compound
Resource: https://clue.io/

Up-regulated or higher (59):
- AAK1 (AP2 associated kinase 1)
- AKR7A3 (aldo-keto reductase family 7 member A3)
- ALPG (alkaline phosphatase, germ cell)
- AQP5 (aquaporin 5)
- ARHGAP15 (Rho GTPase activating protein 15)
- ATP8A2 (ATPase phospholipid transporting 8A2)
- C6orf120 (chromosome 6 open reading frame 120)
- CAPRIN2 (caprin family member 2)
- CARHSP1 (calcium regulated heat stable protein 1)
- CBLB (Cbl proto-oncogene B)
- CCDC92 (coiled-coil domain containing 92)
- CHL1 (cell adhesion molecule L1 like)
- CHMP1B (charged multivesicular body protein 1B)
- CIB2 (calcium and integrin binding family member 2)
- COX7C (cytochrome c oxidase subunit 7C)
- CPA2 (carboxypeptidase A2)
- CRTC3 (CREB regulated transcription coactivator 3)
- CRY2 (cryptochrome circadian regulator 2)
- CTBP2 (C-terminal binding protein 2)
- DCTN5 (dynactin subunit 5)
- DHX38 (DEAH-box helicase 38)
- DNPH1 (2'-deoxynucleoside 5'-phosphate N-hydrolase 1)
- DNTTIP2 (deoxynucleotidyltransferase terminal interacting protein 2)
- DOCK2 (dedicator of cytokinesis 2)
- DPY19L2P2 (DPY19L2 pseudogene 2)
- EHD1 (EH domain containing 1)
- EIF4B (eukaryotic translation initiation factor 4B)
- EXTL1 (exostosin like glycosyltransferase 1)
- FEV (FEV transcription factor, ETS family member)
- IGHA1 (immunoglobulin heavy constant alpha 1)
- INPP5B (inositol polyphosphate-5-phosphatase B)
- ITGB1BP2 (integrin subunit beta 1 binding protein 2)
- ITGB4 (integrin subunit beta 4)
- KNOP1 (lysine rich nucleolar protein 1)
- MAPKBP1 (mitogen-activated protein kinase binding protein 1)
- MAPRE3 (microtubule associated protein RP/EB family member 3)
- NKAPD1 (NKAP domain containing 1)
- NR3C1 (nuclear receptor subfamily 3 group C member 1)
- NR3C2 (nuclear receptor subfamily 3 group C member 2)
- PDS5A (PDS5 cohesin associated factor A)
- POLR1HASP (POLR1H antisense, pseudogene)
- PPIB (peptidylprolyl isomerase B)
- SLC39A4 (solute carrier family 39 member 4)
- SLC5A6 (solute carrier family 5 member 6)
- TIPARP (TCDD inducible poly(ADP-ribose) polymerase)
- ZNF468 (zinc finger protein 468)
- ZNF839 (zinc finger protein 839)
- ZNF84 (zinc finger protein 84)
- ZNF93 (zinc finger protein 93)
- ZNHIT1 (zinc finger HIT-type containing 1)
- ZNHIT6 (zinc finger HIT-type containing 6)
- ZNRF4 (zinc and ring finger 4)
- ZP2 (zona pellucida glycoprotein 2)
- ZPBP (zona pellucida binding protein)
- ZRSR2 (zinc finger CCCH-type, RNA binding motif and serine/arginine rich 2)
- ZSCAN12 (zinc finger and SCAN domain containing 12)
- ZSCAN16 (zinc finger and SCAN domain containing 16)
- ZYX (zyxin)
- ZZEF1 (zinc finger ZZ-type and EF-hand domain containing 1)

Down-regulated or lower (115):
ADAM11 AICDA ALX3 AMDHD2 AP3S2 APMAP APOBEC3G ARHGAP25 ARHGAP26 ARHGAP28 ARHGAP33 ARID5B ARL4D ARPC2 ARSD ASCL1 ASPN ATF2 ATP2B3 ATP2B4 BTNL2 BUB1 C11orf71 CARMIL1 CASP10
CCHCR1 CCND3 CD4 CDC14B CEP85 COL10A1 COPS7A COPS7B COPS8 CREBBP CTF1 CTRL CYSLTR2 DDX19A DDX3X DENND1C DEPDC1 DLEC1 DNAI2 DNAJA3 DNAL4 DNMBP DPYSL3 EDEM3 EED
EGFR ELAC1 ENPP1 FAM149B1 FBXL12 FN1 FUBP1 GAPDH GAPVD1 GGCX GOLGA2 GTF2E2 GYS1 HBB HDAC6 HFE HLA-DRA HOXA2 IPO9 ITPR1 JADE2 JPT2 KAT6A KBTBD2 KCNK5
KDM3A KIF14 KLHL26 KRT10 LIPA LYRM1 MAPKAPK2 MVB12B NNT NPY4R NUS1P3 OXA1L PCGF2 PHGDH PLSCR3 PPP6R1 PRCP PSMD9 PSME4 PTPRF RAB11B RAC2 RECK SH3BP5 SMNDC1
SORBS3 STAT3 TBC1D13 TMCO1 TMEM230 TMEM97 TP53BP1 TRAM2 TWF2 WASHC5 XPO7 ZKSCAN5 ZNF586 ZNF821 ZNF83

Gene set: CPC011 HA1E 6H-idarubicin hcl-10.0
